Set: Jun KO mouse GSE27028 sample 321
Species: Mus musculus
Database: Enrichr library Gene Perturbations from GEO
Study: GSE27028
Set type: genes differentially expressed after knockdown, knockout, mutation or overexpression of the named gene
Resource: http://www.ncbi.nlm.nih.gov/geo/

Up-regulated or higher (296):
Tasor, Gm14305, Trim13, Rabgap1l, Map7, Mcts1, N4bp2, Snx10, Tmem255a, Dleu2, Mela, Cd55, H2bc26, Iftap, Gm1604b, Zfp781b, Gnpda2, Dgke, Ano10, Atp13a3, Tac4, Plscr2, Tmlhe, Slc75a1, Nmrk1,
Pctp, Trappc2, Rag1, Trgv4, Ctnnd1, Slamf7, Cyp2c38, Elovl4, Hacd1, Hbb-bt, Slamf9, Ckb, Tlr7, Lin28b, Arhgap5, Olig3, Gpr65, Capsl, Igh-VX24, H2-T22, Mir9-2, Cmpk1, Clybl, Ccr2, Dhx40,
Apobec3, Slc15a3, Lhfpl1, Zfp81, Rnf125, Zfp422, Txndc17, Pdk3, Pcdh11x, Rhox4d, Defa24, Scel, Or14j5, Gm10413, S1pr1, Uchl1, Il27ra, Zmpste24, Cth, Ubtd2, Cdh17, Or4f14, Gvin-ps5, Sytl2, Cyp7b1,
H2bc18, BC018473, Cnrip1, Gm8159, Camk2b, Lrrc8d, Raet1e, Btla, Tnfrsf19, Casd1, Ifi30, Crim1, Mgat4a, 2700099C18Rik, Ppargc1a, Xk, Zfp951, Nsg2, Zfp948, Osr2, Gm17449, Mir465, Slfn8, Zfp763, Gm10340,
Pcgf6, Tcf7l1, Prkcq, Hlx, Vmn1r143, Gk, Hmgn3, Gdpd1, Nt5e, Vmn1r180, Akr1e1, Spry4, Maged1, Snord73b, Scrn2, Snord15a, Satb2, Serpinb6b, Capn1, Tspan3, Insl6, Trib3, Marcks, Gabra3, LOC435333,
Hs3st2, Samd9l, Pla2g7, Bdh1, Mir467b, Tpcn1, Gria2, Prl2c3, Fthl17e, Frmd6, Rtn1, Zfpm2, Mt2, Myh10, H2-Ab1, Kif3a, Egr1, Or7g19, Vmn1r159, Depdc7, Trgv1, Gm20865, Ssty2, Vmn2r105, Ift70b,
Galc, Osbpl8, Raet1a, Dyrk4, Garem1, Bex6, Nt5c2, GMCL1L, 4930555G01Rik, Atp2b4, Cetn3, Or51f1e, Nt5c3b, Or6c217, Igsf9, Arl10, Ryr2, Rps4l, 2900060B14Rik, Gstm1, Eps8, Fn1, P2rx7, Zbtb35, Usp11,
Cd244a, Tle5, Ifngr1, Plac9, Alkbh2, Lyz2, Ms4a4c, Acy3, Tbc1d19, Cyyr1, B3galt1, Gm9805, Stox2, Mrc1, Selenop, Gja1, Sema4b, Cldn34c1, Tmem98, Snord22, Tspan8, Zfp318, LOC100038422, Lix1l, Colec12,
Dntt, Tlr6, Rbm8a2, Lrpap1, Tspan15, Speer3, Camk4, Mir466, Vmn2r87, Zcwpw1, Ccr5, Hgfac, Sema5a, Gulp1, Defa26, Slc22a29, Ociad1, Mvp, Bscl2, Ighv1-26, Mir669a-2, Mt1, Prickle3, Uaca, Usp51,
Zbtb10, A530040E14Rik, Bbs7, Ncs1, Csgalnact2, Vmn1r22, Hbb-b1, Slc6a9, Filip1, Rpl39l, Rbp2, Tmsb10, Sult1d1, Celsr1, Raet1b, Prkar2a, Klri1, Zfp518a, Cd84, Fzd6, Lyplal1, Slc25a13, Septin10, Rps6ka6, Pla2g2f,
Rag2, Csta1, Snord68, Raet1d, Serpinb1a, Ethe1, Ldlrad3, Gimap4, Apbb2, Tmem47, Cd38, Tuba1a, Vmn1r9, Trim25, Or8j3c, Megf10, Or5an11, Zfyve9, Lpl, Speer6-ps1, Lhx2, Ms4a6b, Snora74a, Trim32, P2ry12,
Gm3002, 4930522L14Rik, 4930433N12Rik, D17H6S56E-5, Pdcd4, Igf1, St6galnac2, Cpxcr1, Or5h24-ps1, Epha5, Gpt2, Gm10409, Gm20747, Dst, P2ry13, Or8k37, Gpr34, Hoxb8, Ccdc90b, Pla2g4a, Pygm

Down-regulated or lower (304):
Champ1, Tmem41a, Slc17a8, Fcgr3, Zfp770, 2510002D24Rik, Plscr4, Fads2, Arhgap42, Ptpn22, Abcc1, Pde5a, Cdkn1a, Cyfip2, Bambi, Bche, Zfp462, Bex3, Ssc5d, Dock8, Ca13, Bmyc, Zfp759, H2-Q6, Uty,
Rgs16, Rab39b, Tmt1a3, Sptbn1, Slc25a53, Zfp986, Gm8050, Sdc1, Fstl1, Itga9, Epha2, Rplp2, Plekha8, Ackr2, Lck, Prkcg, Rnf130, Rps6kc1, Ckap4, Map2, Gapt, Arid5b, Pttg1, Ubqln2, Or5h22,
Ifna16, Lpxn, Rprm, Tsc22d1, Gcm2, Apba1, Unc13d, Chpt1, Ipo4, Decr1, Zfp882, Fndc3a, St3gal5, Dcxr, Gm525, Zfp979, Npepl1, Retreg1, Nqo1, Cd72, Tnfrsf10b, Igf2r, Lifr, Tasl2, Ripk3,
Plekhb2, Foxf2, Slc47a2, Slc35f2, Gcnt1, Tmbim4, Ttc39c, Card11, Kdm5d, Enpep, Phka1, Ccl6, Mfsd2a, Egln3, Per2, Sbk1, Thbd, Pomgnt2, Akip1, Palm, Slc22a15, Ppp2r3a, Aim2, Igfbp4, Sema5b,
Neto2, Rnf227, Otub2, Or5w11, Igsf5, Apobec1, Cep15, Atp2a3, Tes, Ly6c1, Ddx3y, Itga6, Clgn, Slc39a11, Golm1, Mtmr10, Dhrs3, Mc1r, Akr1c12, Fgd2, Fgl2, Tceal9, Ophn1, Eng, Mdfi,
Gsn, Ly6a, Kctd15, Eif2s3y, Zfhx3, Padi2, Smim24, Rgs1, Gal3st2c, Plscr1, Tbrg1, Cep170b, Cyb5a, Tspan4, Tph1, Ext1, Aco1, Gm10351, Nsun3, Vkorc1, Cpeb2, Nlrp1a, Plxnd1, Ptk2b, Tmem108,
Hmox1, Bag3, Fxyd5, St3gal4, Ca2, Ksr1, H2-Q8, Ogfrl1, Rtn4rl2, Rbms3, Sp100, Tubb3, Vrtn, Gvin1, Laptm5, Cep70, Cdk6, Stard10, Btbd2, Lcp2, Gnai1, Cmtm8, Cpne3, Plxna2, Pea15a,
Plod2, Ifitm3, Poglut1, Hmga1, Slc29a3, Zfp182, Micall2, Ptpn21, Rai14, Zfp623, Radx, Eif1ad7, Atox1, Naga, Ctse, Rhox5, Spp1, H19, Cpne2, S100a1, Tspan12, Fhl1, E2f6, Itpk1, Epop,
Adss1, Gng12, Gm3579, B3galt5, Hk1, Tbc1d9b, Icosl, Slc15a2, Adgre5, Gpat2, Fuom, Psrc1, Zfp938, Ldlrad4, Rassf4, Sema3a, Haao, Glmp, Smim41, D630039A03Rik, Pipox, Cd36, Nedd4l, Fam234b, Zfp709,
Dtx4, Myl4, Zfp27, Dap, Chst11, Ptgir, Gtf2ird1, Radil, Chd3, Gpr132, Rab32, Hexa, Cd19, Mir675, Dock7, H2-DMa, Pdlim1, Rpgr, Csprs, Cbr1, Lgr4, Coro2a, Ifitm1, Fads3, Cd74,
Agpat4, Tubb6, Zhx2, Gramd2b, Spib, Slc18b1, Sema7a, Clcf1, Frmd4b, Ccl9, Tuba8, Sh2d1b1, Rhox4g, Lhfpl2, Slc27a1, Lmo7, Gimap3, Dnajc6, Il2ra, Grb7, Limk1, Rhobtb3, Tdrkh, Ahcyl2, Rasgrp1,
Cul7, Rmdn1, Phlda3, Ldaf1, Eif5a2, Tmc7, Zc3h12d, Pja1, Prdm5, Syde1, Mmp14, Cdkn2a, Slc14a1, Emb, Rimkla, Armcx3, Jun, Vat1l, Slc49a4, Ccr7, Atxn1, Xylb, 9330175E14Rik, Mgst1, Emid1,
Gldc, Rgs10, Bmf, Pepd
